Organism: Homo sapiens
Source: Harmonizome dataset LINCS L1000 CMAP CRISPR Knockout Consensus Signatures
Set type: gene perturbation
Association: gene-gene associations by differential expression of gene A following perturbation of gene B
Measurement: gene expression by L1000 assay

Increased expression (249):
RTN2 CXCL14 RNASE1 CXCL8 F13A1 SPINK1 HSPA1A OLFM4 ACKR3 OLFML2A BMP2 AGT KLF7 PMAIP1 SELENBP1 SLC75A1 TENT5A LGALS4 GAL ASNS CTSG MID1IP1 PLIN2 LSM5 ATF3
DNAJB6 SST GAB2 SIRT3 FRS2 CD55 TUBA4A CHD7 SCGB1D2 SLC26A3 SERPINI1 ACTC1 SDC2 MAP7 AKR1B10 ABHD3 EGR1 TPSAB1 SPINK4 GPA33 REG3A HSPB8 CHAC1 PDGFD CREG1
MLLT11 SUPV3L1 LPAR1 STC2 MECOM MX1 MALL FCGBP LGALS1 MUC2 NIT1 HOXD1 AZU1 CFD LRP4 MSX1 CRABP2 PON3 KLK5 TTN ZG16 REG1A ARMCX2 LRIG1 HSPA6
SELENOP INHBB TFF3 TPBG MAP4K4 ARMCX3 FNDC3B MXRA5 IFI27 XIC EPB41L4B DDIT3 CHRNA1 SLC30A1 RIPK2 TNNC2 RGCC DUOX2 RTN4 CLCN4 MBNL2 MMP3 DOCK9 PLXDC1 PCSK5
PCDH17 OLFML2B NEK3 CCT5 ZFHX4 CSRP1 MATN2 SLC7A11 HEPH SLC38A1 EIF5B DCLK1 CDA HTATIP2 GOLIM4 CLC ETS1 CANT1 UGT2B17 ANGPTL2 ZFP36 ZMIZ1 ZNF423 SPRR1A ABAT
RAPGEF5 CEACAM6 CA2 RELB PGGHG CHN1 NCAM1 ADAMTS5 REG1B ELANE MYC NMB PPP2R5E TPD52 CEACAM5 RCAN1 CALCA PDCD10 CDKN1A ZIC1 CLCA1 MYL11 TGFBI TSPAN7 CD209
FAM110B MYO1B GADD45A ASS1 TXNDC9 PIGR SIK3 SASH1 TNFAIP6 CD99 PPP1R14D KLF9 ENTPD1 EHD4 GCG GUCA2A ACTB PCSK6 PPARG SLN ADGRA3 THBS4 DAAM2 CD93 GSE1
TNNT1 HK2 TRIB3 TNNI1 USP47 HSPB1 ACAA2 TPPP3 CLEC3B MAB21L2 DEFA5 RYBP EIF5 DEFA6 CAVIN3 TMEM176B TG COMP ELN ITGA6 RHOBTB3 HSD11B2 HSPA2 CPE MS4A3
ALAS1 KCNJ2 COQ10B PFDN4 PPIG KRT20 AGAP1 MAPK6 MIR22HG DYRK3 ATP1A2 SLC1A3 TYMP IFI30 DLAT GATM LEF1 BAG3 KLF13 SEMA6A NEO1 CKM EPB41L3 PHYH STK26
IFT57 TAF9 COL3A1 TRIO CEBPG PTPRD STX4 AKAP17A KRT75 ADGRL3 CA12 HSPE1 SPAG9 SOX9 LEPROT FABP1 GPX2 CRABP1 RAB9A MRPS28 RNPS1 ANGPTL4 ABHD4 RRAGC

Decreased expression (250):
MSMB, CXCL9, SFRP1, C7, AMIGO2, CCL5, RPS4Y1, EIF5A, RARRES1, NUSAP1, CCL19, MMP7, CCR5, CRISP3, SNCA, TPM2, BAMBI, TRIB2, CD2, KMO, SERPINA1, NTS, SPARC, CXCL12, MGP,
CD52, RASGRP1, CCR2, DPYD, RRM2, ACP3, SNHG32, MYBL1, VCAM1, GZMB, AK4, SEMA3C, LARS1, CD48, TFAP2C, CD59, KRT7, KYAT3, BCHE, MUC5AC, PEG3, DCXR, CYP1B1, ZNF185, PTDSS1,
STEAP1, TMX4, NPR3, GZMK, MEIS2, TNS3, MUC5B, CAV2, AQP3, HPGD, MYH10, KRT5, ITK, ABCC4, LGALS2, NKX3-1, ALCAM, ADH1B, PYGB, AXL, CREBL2, UPK1B, CLEC7A, CCNE2, TAPBP,
CD38, PRKAR2B, IGSF6, F5, MAL, NPIPB3, MEIS1, CLDN10, NR2F2, SELL, SRC, SNAP25, CXCL10, NFE2L2, IKBKE, TFPI, AKT1, CCK, HS3ST3A1, TM7SF3, DKK3, NPY1R, CXCL13, EIF4B, FXYD3,
DHTKD1, ENO2, ALDH2, ACTA2, COG7, VOPP1, MLPH, PIN1, GABRP, BPHL, CD8A, PLAAT4, PAPSS2, CELSR2, KRT15, ITGA4, CLSTN1, PSIP1, AOX1, NR2F1, FABP7, PBX1, GALNT11, SLC15A2, GINS1,
SLC6A14, MAOB, ICOS, COPS7A, APOBEC3G, GZMA, SLC44A4, CPVL, TMEM14B, RGS4, TSPAN4, GMDS, FXYD2, ALDH1A3, TFEC, KYNU, SERPINA3, C2CD5, SERPINE2, TRMT2B, CD300A, PDLIM2, ITGAE, PIP5K1B, C3,
DENND2D, SCD, BIRC5, STOM, WT1, IDO1, PTGIS, DMAC2L, CSRP3, NANOG, BEX1, LGALS3, FMO2, COL2A1, NEBL, GPR171, IMPDH2, HLA-DMB, INSIG1, TBC1D4, RETREG3, SERPINA5, GPNMB, HAMP, SMARCA2,
RPS6KA1, OAT, CIRBP, LTF, CHRDL1, PSMB9, S100A7, GUCY1A1, CLU, PCGF2, BNIP3L, ZMIZ2, CCNA2, G6PC1, TADA2A, GREB1, PKD2, STK10, LIG1, PSMF1, C1RL, ACP5, ANGPT1, FCN3, FOXC1,
RPL10, IL7R, ACTG2, ATP1A1, SCGB1A1, FBP1, ENC1, LOXL1, MAVS, GPR18, CRNKL1, MOXD1, NQO2, CD58, NDUFB8, SDC1, SLC3A1, SYNE2, DKK1, CCDC198, CHIT1, M6PR, FASN, PRKCZ, GNPTAB,
DLK1, CSF2RB, VNN1, MTMR1, BLTP2, HOPX, FGF13, PHB2, THBS1, GPX1, TM9SF3, MUC16, RBL1, TIA1, OCRL, TGFB1I1, ALDH5A1, TRIM14, NME4, CAV1, BCL2L1, BMP6, PODXL, ERAP2, CAMK2N1

Set: STK4
serine/threonine kinase 4. The protein encoded by this gene is a cytoplasmic kinase that is structurally similar to the yeast Ste20p kinase, which acts upstream of the stress-induced mitogen-activated protein kinase cascade. The encoded protein can phosphorylate myelin basic protein and undergoes autophosphorylation. A caspase-cleaved fragment of the encoded protein has been shown to be capable of phosphorylating histone H2B. The particular phosphorylation catalyzed by this protein has been correlated with apoptosis, and it's possible that this protein induces the chromatin condensation observed in this process. [provided by RefSeq, Jul 2008] (NCBI Entrez Gene Database, 6789)
Link: https://ncbi.nlm.nih.gov/gene/6789
